Organism: Homo sapiens
Source: Enrichr library LINCS L1000 Chem Pert Consensus Sigs
Set type: genes differentially expressed after treatment with a drug or compound
Resource: https://maayanlab.cloud/sigcom-lincs/#/Download

Up-regulated or higher (245):
CA2 NDRG2 KRT7 RGS2 CST6 SAXO6 MANSC1 SNX10 SIRPA HEXB FGFR3 S100A8 SOX9 RUFY3 DSP EIF3G CXADR CXCL13 SPARCL1 CHI3L1 PDZK1IP1 EMP3 GNPTAB CPB1 TAGLN
PDCD2 PAK6 TAGLN2 STIMATE ATOX1 GALNT3 CYBRD1 SORBS2 CXCL9 ABHD4 CLIC3 NRGN SDC4 MXRA7 ABLIM1 TNIK MFAP3L TGM2 DUSP3 CRY1 PLXNC1 ATP9A GGT1 VNN1 SERPING1
XPNPEP1 PTTG1 SFRP4 SLC11A2 DBI KAT6B TSPO LMO2 DYNLT1 RASGRP1 PLCB3 ABHD17A CXCL11 PID1 TEK LANCL2 AKAP7 TYMP EPHB4 AUTS2 GCH1 DIO1 ADNP2 PGC RAB4A
HHEX GSTK1 PEA15 EIF5A SGK1 SF3B5 PGAP3 PLEKHA5 SLC27A3 GZMA CSTA LGALS2 PMP22 ID1 PPP2R5E TMEM204 TPSB2 DACH1 COXFA4 AKAP8 TIMM13 UGT2B28 DRAM1 SEMA6A DIO2
RBP1 ACTA2 MICAL2 POSTN ZNF468 SLC4A4 HOPX LXN PWP1 CAPN2 MAP7 LDHB MSLN KRT23 JAK2 ERBB2 IMPA2 VPS51 GNLY HSPA2 SPEG TSPAN12 EML3 PRKACB BSPRY
CMTM6 TPSAB1 SMAD6 CAPG CDC42EP3 VAMP8 SPINK2 MMP9 LGALS1 KRT18 CCL19 WEE1 NELL2 GZMK PON3 SUPV3L1 EPCAM NDUFS7 OGFOD3 NOTCH2 WSB2 SLC27A5 SERHL2 PDLIM3 SLC39A8
BID ZNF512B KIF14 PLK2 TRH FSD1 MAPRE1 LRP4 ETF1 SFRP1 DCLK1 VLDLR MANF ZNF318 TFRC PDGFRA MRPS2 IDO1 DGKZ ID4 DOCK9 GRIA2 SORBS3 EXT1 MREG
CCL5 NDC1 PAEP GATM CALML5 PBX3 RPS6KA2 TCF4 QSOX1 MYRF SLC1A2 AZGP1 SCGB2A2 DNAJA3 TP53BP2 GJA1 DCN CDH1 PPL PLS3 SALL1 MMP7 GAL HOMER1 UBE2S
DLX2 CLDN4 CHST2 MAN1A2 EPS8L2 ENC1 CSF2RB RRM2 MYL9 ARL4A FABP4 TRIB2 MAP3K5 NCALD STAR FTH1 NETO2 FKBP11 SPINT1 KAZN PDE4B IRS2 NT5DC2 TFEC FXYD6
CLU PDIA3 PSTPIP2 KRT8 MCUB SIDT2 NKG7 DLC1 DHCR24 ARID4B RAB25 WIF1 PON2 ORM1 CST3 TLE2 BCHE ORC1 SPINT2 FAM3C

Down-regulated or lower (241):
DOK5, OXA1L, CCNG2, IFNAR2, HSPB6, CEACAM1, HOXB2, CFI, GCNT3, PGK1, KDM5D, SLC16A6, RETREG1, ARMCX1, DIP2C, IGFBP5, SLC16A7, LPL, CD300A, MSMB, MPZ, IL1B, CPNE3, NRN1, SELENOP,
ASPH, PDE9A, SEMA3C, HACD1, DUSP5, PLEKHB1, SLC39A4, ETS2, ATF4, IPO13, SC5D, MB, GPRC5A, LGALS3BP, LSP1, MARCKS, MMP10, NUP85, SEC62, IFI44L, SYT1, PDHA1, ITGB4, HOXB7, MAGEA3,
TEX10, HOXB6, IFI16, IFIT1, CHMP4A, SEMA3A, CUEDC1, SNX7, SCD, DNTT, ZMYND8, BPHL, MTHFD2, TSEN2, CYP1A1, APOD, SLC2A3, ZNF706, STC1, TUBB2B, ABCG1, SSX1, ZIC1, BCL3, FCGBP,
SRPX, PEG10, ZFP36, HMOX1, MX2, ISG15, AMPD3, HMBOX1, SPINK1, SLC2A10, TF, WDTC1, YIPF6, TCF7, GPX2, CYP1B1, NRCAM, STEAP1, IRS1, SLC2A5, MMP1, AREG, OAS1, DCLRE1C, DAB2,
IGFBP4, COPZ2, OXR1, ARMCX2, YME1L1, DDX3Y, NEFH, CPM, MAP1A, TOX3, PXMP2, PRKCD, HOXD1, MAGEA6, FST, EIF1AY, MDK, DGKA, CEACAM6, MMD, SCGB1A1, VWA5A, IL13RA2, NPIPB3, IFITM3,
TFF3, MME, TSPAN3, CEACAM5, LYPLA1, IFITM2, AKR1C1, ALOX5, SLC15A2, SLC26A2, CX3CR1, CXCL8, ADORA3, F8, DCAF16, PLP1, ANKRD11, CTSL, ALDH7A1, IFI27, EPS8, GNAS, NPR2, TFF1, IL1R1,
KCNJ15, LTBP1, HSPA6, EAPP, AKR1C2, TPM4, CLCA1, TMEM223, ITGA6, CHAC1, AKR1B10, MCOLN1, PHKG2, UCP2, PTP4A3, ALDH1A3, KDM6B, ABCC3, TBC1D16, MAGEA12, WSB1, AKR1C3, INSIG1, PFN2, EIF5B,
PCP4, L1CAM, FGFBP1, GCLM, COL4A6, CTTN, KLK11, CAV1, ARHGAP32, S100A11, SH3BGR, SH3TC1, LAMB1, SASH3, CALCA, MX1, FLRT3, TREM1, ASS1, LEF1, G0S2, SLN, S100B, IFNAR1, GLG1,
ASCL1, STATH, PSMB8, ST6GALNAC2, CHEK2, DKK1, FCGR2A, POPDC3, BNIP3L, SEL1L3, DHRS9, ANXA3, FCGR2B, PDCD6, IFITM1, UBE3B, SLC2A1, ASPA, ECM1, DNMBP, CXCL5, SLC12A2, BTG2, A2M, FAR2,
RAB40B, RPS4Y1, UBQLN2, MZB1, SREBF1, TSPAN7, CEMIP, SGCE, SELENBP1, THBS1, MUC5B, HILPDA, DDIT4, BBX, TSPAN8, SLC7A11

Gene list: 1-Monopalmitin
